Organism: Homo sapiens
Source: Enrichr library LINCS L1000 Chem Pert
Set type: genes differentially expressed after treatment with a drug or compound
Resource: https://clue.io/

Up-regulated or higher (74):
- NRG1 (neuregulin 1)
- PRLR (prolactin receptor)
- EPN2 (epsin 2)
- NPM1 (nucleophosmin 1)
- TAOK2 (TAO kinase 2)
- ESR1 (estrogen receptor 1)
- HESX1 (HESX homeobox 1)
- HSP90B1 (heat shock protein 90 beta family member 1)
- ACKR4 (atypical chemokine receptor 4)
- C5 (complement C5)
- DVL1 (dishevelled segment polarity protein 1)
- MOG (myelin oligodendrocyte glycoprotein)
- NEMP1 (nuclear envelope integral membrane protein 1)
- NPM3 (nucleophosmin/nucleoplasmin 3)
- ITGB4 (integrin subunit beta 4)
- REEP4 (receptor accessory protein 4)
- KLHL35 (kelch like family member 35)
- CMAS (cytidine monophosphate N-acetylneuraminic acid synthetase)
- PKLR (pyruvate kinase L/R)
- LHCGR (luteinizing hormone/choriogonadotropin receptor)
- UGDH (UDP-glucose 6-dehydrogenase)
- AKAP13 (A-kinase anchoring protein 13)
- MPP3 (MAGUK p55 scaffold protein 3)
- DDX31 (DEAD-box helicase 31)
- NPRL3 (NPR3 like, GATOR1 complex subunit)
- IL17RB (interleukin 17 receptor B)
- GRM4 (glutamate metabotropic receptor 4)
- PRKCI (protein kinase C iota)
- DICER1 (dicer 1, ribonuclease III)
- NPR1 (natriuretic peptide receptor 1)
- TBX10 (T-box transcription factor 10)
- BSPRY (B-box and SPRY domain containing)
- ZNF586 (zinc finger protein 586)
- NR4A2 (nuclear receptor subfamily 4 group A member 2)
- TJAP1 (tight junction associated protein 1)
- APEH (acylaminoacyl-peptide hydrolase)
- RPA2 (replication protein A2)
- DEFB1 (defensin beta 1)
- GINS3 (GINS complex subunit 3)
- PTMA (prothymosin alpha)
- BIN3 (bridging integrator 3)
- FAM149B1 (family with sequence similarity 149 member B1)
- CNTN1 (contactin 1)
- MVB12B (multivesicular body subunit 12B)
- CASP8 (caspase 8)
- BAZ2A (bromodomain adjacent to zinc finger domain 2A)
- LAMA4 (laminin subunit alpha 4)
- HSPH1 (heat shock protein family H (Hsp110) member 1)
- COCH (cochlin)
- MEAK7 (MTOR associated protein MEAK7)
- ADAMTS8 (ADAM metallopeptidase with thrombospondin type 1 motif 8)
- CCHCR1 (coiled-coil alpha-helical rod protein 1)
- NREP (neuronal regeneration related protein)
- MELK (maternal embryonic leucine zipper kinase)
- FRMPD4 (FERM and PDZ domain containing 4)
- CYP2A7P1 (cytochrome P450 family 2 subfamily A member 7 pseudogene 1)
- PATJ (PATJ crumbs cell polarity complex component)
- NRXN2 (neurexin 2)
- NR3C1 (nuclear receptor subfamily 3 group C member 1)
- OLFML2B (olfactomedin like 2B)
- MTHFD2 (methylenetetrahydrofolate dehydrogenase (NADP+ dependent) 2, methenyltetrahydrofolate cyclohydrolase)
- WASF3 (WASP family member 3)
- DTNA (dystrobrevin alpha)
- EPB41L1 (erythrocyte membrane protein band 4.1 like 1)
- POLG2 (DNA polymerase gamma 2, accessory subunit)
- NFIB (nuclear factor I B)
- PLXNB2 (plexin B2)
- CROCCP3 (CROCC pseudogene 3)
- MYO1F (myosin IF)
- PHGDH (phosphoglycerate dehydrogenase)
- HAVCR1 (hepatitis A virus cellular receptor 1)
- PRDM4 (PR/SET domain 4)
- KCNK15 (potassium two pore domain channel subfamily K member 15)
- ARHGAP28 (Rho GTPase activating protein 28)

Down-regulated or lower (90):
ABCF3, ADAMTS7, ADM, AK2, ALPL, ALX3, AMDHD2, APMAP, APOC4, ARIH1, ARL3, ASGR2, ATP2A3, BAG4, BCAT2, BEND5, BHMT2, BIRC2, BLVRB, BMP2K, CA4, CALCB, CALU, CAMK2A, CAPN10,
CAV1, CBLB, CCDC33, CCDC40, CCDC85C, CCL5, CCND1, CD3E, CD55, CD8B, CDC14B, CDC27, CELSR3, CLDN14, CLDN7, CLEC1B, COL8A1, DAG1, DCP1A, DCPS, DHRS2, DKK3, DNAH3, DPT, DPYD,
DRD1, EPHX2, ESS2, EXTL1, FAM117A, FLJ42627, FMO2, GBX2, GGTLC2, GNA11, GNG10, GP2, GRN, HDAC6, HEBP1, HLA-DMA, HLF, HLTF, ITCH, LAMB4, LINC01565, NALF2, NOSIP, NTRK2, PLEKHH3,
PPIG, PSMC6, PSPH, PTPRO, PVRIG, RBPJ, RECK, SASH3, SGCB, SPAG7, ST6GAL1, TMEM230, ZNF148, ZNF83, ZNF862

Gene list: CPC006 SNGM 6H-geldanamycin-10.0
